# SLC9A6

Organism: Homo sapiens
Source: CM4AI KOLF21J CRISPRi Gene Perturbation Atlas, Harmonizome

Up-regulated genes (284):
TBC1D26, LRRD1, C10orf105, IFIT2, RAPSN, TMEM45B, TSHZ1, OR4M2, KLK7, PEAR1, XCL1, GALNT9, SLC39A4, LHX5, CHTF8, MTG1, IP6K3, MCHR1, DNAH12, NEU3, CYP2F1, ERFE, TRIP12, LRTM3, HS3ST5,
HTR1B, IL1R2, PAX5, DCLRE1B, ATP2A3, TIAM1, UQCC1, KBTBD7, F2RL2, SIRPG, LAIR1, TLR7, TEX26, LIPK, SHH, OSR2, PCDHGB7, TMEM236, PROCA1, PRRC2A, SFXN2, DEPP1, CIAO2B, IL11RA, MYO1G,
DNTT, VWA3B, LGALS7B, NMRK2, LAPTM4B, GJA9, SLTM, RAB5A, GPR21, XKR3, SLC51A, FBXO34, OR2A5, NYAP2, TMPRSS6, PABPC1L2B, LOXL4, DLX3, RNF34, PKD2L1, IRGM, FGFBP2, HEPHL1, TRIM61, CLNK,
SBK2, MECP2, DCAF1, PRDM12, KRR1, SLC51B, CCDC17, NR1H4, POU5F2, NEURL3, NUTM2E, GBA3, HTRA4, CNDP1, PSCA, CDHR4, OR2AG2, WNT10B, NEU1, ITPR3, AGXT2, LMNTD2, DDX18, SERINC5, UBXN2B,
LY6G5C, ADSS2, FBXO27, PCDHGA1, CD200R1, C5orf15, KLF4, LAMP3, ANKRD62, SLC28A2, PODN, C2orf76, SMIM20, SLC2A7, LIFR, TMEM11, PIWIL3, NIPSNAP3B, ZNF221, ZMYND8, CHRNA9, TEX48, FBXO39, DPP8, KCNJ2,
C1GALT1C1L, MED17, VSX2, HS6ST3, ECI2, CCNO, FBXL3, PCDHGB5, TRAT1, CYSLTR1, PDZRN4, DRC1, FKBP15, IGIP, PCDH20, PSMA8, GDF9, LENG9, IDE, PAFAH1B2, DGCR6, NR1I3, GALP, KNG1, RRP36,
PAGE4, CCL5, CRX, EPHA10, TAS1R2, RARB, PIP4P2, XKRX, RTL9, PI16, RSPH4A, SFPQ, KCTD12, AUTS2, SPMIP7, C6orf163, ANGPTL3, LRRC32, H2BC1, UCN, TF, DNALI1, CSTA, GPR20, CYP4B1,
CIMIP6, GPAT2, MGST2, RXYLT1, BRD1, LOXHD1, SFTPB, ZNF835, C11orf16, C10orf90, IRX5, DMP1, NOTCH2NLA, NPAP1, ABCA9, MLXIP, GK3, OR7D2, TNFRSF13B, CYP2C19, OR52N2, PFDN2, GDNF, ZMYND12, SH2D6,
CXCL11, NDP, TTC21B, NCF1, SLC7A9, PHOSPHO1, SCIMP, MPL, MBD1, CCDC170, FEZ1, TNR, SLC6A4, GDA, AADACL3, SPMIP11, ATP10B, DSPP, ZNF114, PPP3CC, ZHX2, THRSP, CKM, WDR24, GPR150,
DHRS13, FNDC9, DNAH2, ZSCAN22, IL33, LRRC24, MEF2C, LRRC10B, MS4A15, IRF5, SHISA7, OR13G1, GABRR1, PLD3, TMEM156, ZFYVE28, CLEC14A, TSGA13, KLK14, MUC5B, CCT8, OR13D1, ZC3H12D, FJX1, CBLN3,
PRR35, HIC1, CC2D1A, CCL27, CIST1, TP53INP2, STEAP4, HNF1A, UNC13A, DAZAP2, LGSN, TUBA8, CD48, ITPRID2, OR2L2, UBR1, SEC31A, PIP, SIM2, SCAMP4, C16orf54, LRRC19, RDH8, ACP7, LURAP1,
CATSPERZ, POU3F2, NLRP10, PCDHA3, GLIPR1L2, STXBP3, GPR149, CLRN1, CYP1A1
